Organism: Homo sapiens
Source: Enrichr library LINCS L1000 Chem Pert
Set type: genes differentially expressed after treatment with a drug or compound
Resource: https://clue.io/

Up-regulated or higher (60):
- SMYD3 (SET and MYND domain containing 3)
- CACNB2 (calcium voltage-gated channel auxiliary subunit beta 2)
- TANK (TRAF family member associated NFKB activator)
- BBS9 (Bardet-Biedl syndrome 9)
- CIB2 (calcium and integrin binding family member 2)
- CRYGC (crystallin gamma C)
- CNPPD1 (cyclin Pas1/PHO80 domain containing 1)
- SNCA (synuclein alpha)
- APOE (apolipoprotein E)
- BMP15 (bone morphogenetic protein 15)
- BRCA2 (BRCA2 DNA repair associated)
- NKAPD1 (NKAP domain containing 1)
- GHR (growth hormone receptor)
- ITCH (itchy E3 ubiquitin protein ligase)
- APC2 (APC regulator of Wnt signaling pathway 2)
- ADCY2 (adenylate cyclase 2)
- ERAL1 (Era like 12S mitochondrial rRNA chaperone 1)
- ARHGAP19 (Rho GTPase activating protein 19)
- PPP1R17 (protein phosphatase 1 regulatory subunit 17)
- C11orf71 (chromosome 11 open reading frame 71)
- ASGR2 (asialoglycoprotein receptor 2)
- ANK1 (ankyrin 1)
- FAIM (Fas apoptotic inhibitory molecule)
- HEMK1 (HemK methyltransferase 1, mitochondrial release factors N(5)-glutamine)
- CD44 (CD44 molecule (IN blood group))
- ABCD3 (ATP binding cassette subfamily D member 3)
- CDV3 (CDV3 homolog)
- ASMT (acetylserotonin O-methyltransferase)
- GRN (granulin precursor)
- CDKN2D (cyclin dependent kinase inhibitor 2D)
- GRIP2 (glutamate receptor interacting protein 2)
- DPF2 (double PHD fingers 2)
- JPT2 (Jupiter microtubule associated homolog 2)
- APOC4 (apolipoprotein C4)
- STIMATE (STIM activating enhancer)
- JMJD7 (jumonji domain containing 7)
- TRIM13 (tripartite motif containing 13)
- DDB2 (damage specific DNA binding protein 2)
- FBXL12 (F-box and leucine rich repeat protein 12)
- ABCF2 (ATP binding cassette subfamily F member 2)
- CASP10 (caspase 10)
- GADD45B (growth arrest and DNA damage inducible beta)
- NOP14-AS1 (NOP14 antisense RNA 1)
- TP53BP2 (tumor protein p53 binding protein 2)
- DNAH3 (dynein axonemal heavy chain 3)
- BIRC2 (baculoviral IAP repeat containing 2)
- AP3D1 (adaptor related protein complex 3 subunit delta 1)
- DR1 (down-regulator of transcription 1)
- ARHGAP22 (Rho GTPase activating protein 22)
- CKB (creatine kinase B)
- FLJ42627 (uncharacterized LOC645644)
- PRCP (prolylcarboxypeptidase)
- GATA3 (GATA binding protein 3)
- PSMD10 (proteasome 26S subunit, non-ATPase 10)
- SORBS3 (sorbin and SH3 domain containing 3)
- EIF3M (eukaryotic translation initiation factor 3 subunit M)
- STAT1 (signal transducer and activator of transcription 1)
- ADH5 (alcohol dehydrogenase 5 (class III), chi polypeptide)
- SQOR (sulfide quinone oxidoreductase)
- PPP1CA (protein phosphatase 1 catalytic subunit alpha)

Down-regulated or lower (26):
ZNF329, ASGR1, UBR7, ZC2HC1C, BSPRY, STMN1, DDX19A, LSR, BABAM2, KRIT1, GPATCH3, MYL9, KLHL35, BAD, IMPDH1, EGFR, ZNF586, HTR5A, DIMT1, NR0B1, ALDOB, NREP, AVEN, NRXN3, PDE4DIP,
ANKRD36BP2

Gene list: CPC008 MCF7 6H-vu0418939-2-10.0
